Organism: Homo sapiens
Source: Harmonizome dataset DeepCoverMOA Drug Mechanisms of Action
Set type: drug perturbation
Association: gene-small molecule associations by differential expression of gene following small molecule perturbation
Measurement: protein expression by mass spectrometry

High expression (99):
- APOE (apolipoprotein E)
- CCDC73 (coiled-coil domain containing 73)
- NCKAP1L (NCK associated protein 1 like)
- NFIB (nuclear factor I B)
- LMOD1 (leiomodin 1)
- HBA1 (hemoglobin subunit alpha 1)
- TNXB (tenascin XB)
- F5 (coagulation factor V)
- FDFT1 (farnesyl-diphosphate farnesyltransferase 1)
- PRX (periaxin)
- H1-0 (H1.0 linker histone)
- CNTROB (centrobin, centriole duplication and spindle assembly protein)
- CCDC85B (coiled-coil domain containing 85B)
- FGB (fibrinogen beta chain)
- FTL (ferritin light chain)
- TAB3 (TGF-beta activated kinase 1 (MAP3K7) binding protein 3)
- F2RL1 (F2R like trypsin receptor 1)
- NDFIP1 (Nedd4 family interacting protein 1)
- HMGCR (3-hydroxy-3-methylglutaryl-CoA reductase)
- FN1 (fibronectin 1)
- SYNE1 (spectrin repeat containing nuclear envelope protein 1)
- APOB (apolipoprotein B)
- NDFIP2 (Nedd4 family interacting protein 2)
- HMGCS1 (3-hydroxy-3-methylglutaryl-CoA synthase 1)
- TEX15 (testis expressed 15, meiosis and synapsis associated)
- FTH1 (ferritin heavy chain 1)
- KMT5B (lysine methyltransferase 5B)
- CD63 (CD63 molecule)
- F2 (coagulation factor II, thrombin)
- PEX5 (peroxisomal biogenesis factor 5)
- CEP89 (centrosomal protein 89)
- FN3K (fructosamine 3 kinase)
- DPYSL2 (dihydropyrimidinase like 2)
- SNX19 (sorting nexin 19)
- SQSTM1 (sequestosome 1)
- APOLTP (apolipoprotein lipid transfer particle homolog)
- SERPINB8 (serpin family B member 8)
- HMOX1 (heme oxygenase 1)
- MFGE8 (milk fat globule EGF and factor V/VIII domain containing)
- H1-4 (H1.4 linker histone, cluster member)
- TMBIM6 (transmembrane BAX inhibitor motif containing 6)
- BEND7 (BEN domain containing 7)
- H1-6 (H1.6 linker histone, cluster member)
- C18orf32 (chromosome 18 open reading frame 32)
- CARD19 (caspase recruitment domain family member 19)
- CBFA2T2 (CBFA2/RUNX1 partner transcriptional co-repressor 2)
- SQLE (squalene epoxidase)
- ACSM3 (acyl-CoA synthetase medium chain family member 3)
- KANK3 (KN motif and ankyrin repeat domains 3)
- TCP11L1 (t-complex 11 like 1)
- LAPTM4A (lysosomal protein transmembrane 4 alpha)
- TBC1D12 (TBC1 domain family member 12)
- ATP6V0A1 (ATPase H+ transporting V0 subunit a1)
- RNF19B (ring finger protein 19B)
- PAFAH2 (platelet activating factor acetylhydrolase 2)
- MTHFD2 (methylenetetrahydrofolate dehydrogenase (NADP+ dependent) 2, methenyltetrahydrofolate cyclohydrolase)
- SLC35A1 (solute carrier family 35 member A1)
- GLS (glutaminase)
- C5orf34 (chromosome 5 open reading frame 34)
- MYL3 (myosin light chain 3)
- SCD (stearoyl-CoA desaturase)
- SLC38A12 (solute carrier family 38 member 12)
- SIRT2 (sirtuin 2)
- RNPC3 (RNA binding region (RNP1, RRM) containing 3)
- IDI1 (isopentenyl-diphosphate delta isomerase 1)
- POP5 (POP5 ribonuclease P/MRP subunit)
- SPIN4 (spindlin family member 4)
- COL14A1 (collagen type XIV alpha 1 chain)
- ABHD18 (abhydrolase domain containing 18)
- H1-3 (H1.3 linker histone, cluster member)
- PEX12 (peroxisomal biogenesis factor 12)
- GPR108 (G protein-coupled receptor 108)
- ALKBH5 (alkB homolog 5, RNA demethylase)
- BBS10 (Bardet-Biedl syndrome 10)
- AKTIP (AKT interacting protein)
- NCOA4 (nuclear receptor coactivator 4)
- CEBPB (CCAAT enhancer binding protein beta)
- MKRN1 (makorin ring finger protein 1)
- MACIR (macrophage immunometabolism regulator)
- HNRNPU (heterogeneous nuclear ribonucleoprotein U)
- PAQR4 (progestin and adipoQ receptor family member 4)
- MGAT4B (alpha-1,3-mannosyl-glycoprotein 4-beta-N-acetylglucosaminyltransferase B)
- BRD9 (bromodomain containing 9)
- TMEM231 (transmembrane protein 231)
- UPP1 (uridine phosphorylase 1)
- MSMO1 (methylsterol monooxygenase 1)
- ZNF616 (zinc finger protein 616)
- MED22 (mediator complex subunit 22)
- SLC71A2 (solute carrier family 71 member 2)
- AFF1 (ALF transcription elongation factor 1)
- H1-5 (H1.5 linker histone, cluster member)
- CBR1 (carbonyl reductase 1)
- ERICH5 (glutamate rich 5)
- SLC7A11 (solute carrier family 7 member 11)
- CLCN5 (Cl-/H+ antiporter 5)
- TIMP3 (TIMP metallopeptidase inhibitor 3)
- STEAP1 (STEAP family member 1)
- NLRX1 (NLR family member X1)
- ERG28 (ergosterol biosynthesis 28 homolog)

Low expression (100):
GLCCI1 MOCS2 ROGDI DKK1 TOB1 IFIT1 LIPH KRTCAP3 CELSR1 SELENBP1 ZNF581 PRRX2 GBA1 GBA2 TPM2 PHF21A AKAP6 ATE1 ARL2BP GPC4 MYZAP ANAPC11 RGPD2 CSNK1G3 NMU
ICMT EHF VCAN GKAP1 JMJD4 GPC1 ANP32A LAMA5 BTBD9 MAF1 ZNF428 TRAIP PTPN14 TIMCC ARHGEF39 HLA-E AAGAB ZC3HAV1 ZNF236 NES UNC93B1 INO80D BTBD7 ATP6V0D1 VWDE
NFE2L1 FRY KDM3A F3 PRR14 SIGIRR SP2 CD151 PLEKHA3 TAF10 IREB2 FBXL3 GTF2A2 FAM177A1 AREL1 MT-CO1 NADK ELOC DYNLT2B ZNRD2 GINS4 HMGXB3 CACHD1 DDT NAA20
DCAF17 POLR2L SPOPL COPZ1 HOXB4 CHST7 SYTL4 B2M GID4 MIER3 SEC14L1 UBE2S PRXL2B PLCH1 PPP1R16A PDE4B THEMIS2 TOMM22 SPAG5 SUSD2 LAMTOR3 GLUL CNPY2 ELOB AP1S2

Gene list: CB-839
Link: https://pubchem.ncbi.nlm.nih.gov/compound/71577426
